LJP007 HA1E 24H-SGI-1776-10
Homo sapiens, Enrichr library LINCS L1000 Chem Pert

Set type: genes differentially expressed after treatment with a drug or compound
Resource: https://clue.io/

Up-regulated or higher (102):
- ABHD11 (abhydrolase domain containing 11)
- AKR1C1 (aldo-keto reductase family 1 member C1)
- AKR1C2 (aldo-keto reductase family 1 member C2)
- AKR1C3 (aldo-keto reductase family 1 member C3)
- ALDH5A1 (aldehyde dehydrogenase 5 family member A1)
- AMDHD2 (amidohydrolase domain containing 2)
- ANOS1 (anosmin 1)
- ARHGEF3 (Rho guanine nucleotide exchange factor 3)
- ATP9A (ATPase phospholipid transporting 9A)
- BHLHE41 (basic helix-loop-helix family member e41)
- CADPS2 (calcium dependent secretion activator 2)
- CBLB (Cbl proto-oncogene B)
- CD55 (CD55 molecule (Cromer blood group))
- CD74 (CD74 molecule)
- CDKN1A (cyclin dependent kinase inhibitor 1A)
- CHI3L1 (chitinase 3 like 1)
- CRYBG1 (crystallin beta-gamma domain containing 1)
- CUTA (cutA divalent cation tolerance homolog)
- CXADR (CXADR cell adhesion molecule)
- CYTH1 (cytohesin 1)
- DHCR24 (24-dehydrocholesterol reductase)
- DHCR7 (7-dehydrocholesterol reductase)
- DHRS3 (dehydrogenase/reductase 3)
- DPP4 (dipeptidyl peptidase 4)
- DUSP4 (dual specificity phosphatase 4)
- EGFL6 (EGF like domain multiple 6)
- EGR1 (early growth response 1)
- F5 (coagulation factor V)
- FADS1 (fatty acid desaturase 1)
- FBLN1 (fibulin 1)
- FDFT1 (farnesyl-diphosphate farnesyltransferase 1)
- FDPS (farnesyl diphosphate synthase)
- FKSG49 (hepatocellular carcinoma-associated antigen HCA25b)
- FRY (FRY microtubule binding protein)
- FTH1 (ferritin heavy chain 1)
- GCLC (glutamate-cysteine ligase catalytic subunit)
- GDF15 (growth differentiation factor 15)
- GLRX (glutaredoxin)
- GNPDA1 (glucosamine-6-phosphate deaminase 1)
- GPNMB (glycoprotein nmb)
- GPX4 (glutathione peroxidase 4)
- GREM1 (gremlin 1, DAN family BMP antagonist)
- GULP1 (GULP PTB domain containing engulfment adaptor 1)
- HLA-DPA1 (major histocompatibility complex, class II, DP alpha 1)
- HLA-DRB1 (major histocompatibility complex, class II, DR beta 1)
- HMGCS1 (3-hydroxy-3-methylglutaryl-CoA synthase 1)
- HOXA5 (homeobox A5)
- IDI1 (isopentenyl-diphosphate delta isomerase 1)
- IGF2BP3 (insulin like growth factor 2 mRNA binding protein 3)
- INSIG1 (insulin induced gene 1)
- IRS2 (insulin receptor substrate 2)
- KRT18 (keratin 18)
- KRT19 (keratin 19)
- KRT7 (keratin 7)
- LDLR (low density lipoprotein receptor)
- LXN (latexin)
- MARCHF6 (membrane associated ring-CH-type finger 6)
- MBOAT7 (membrane bound acylglycerophosphatidylinositol O-acyltransferase MBOAT7)
- MSMO1 (methylsterol monooxygenase 1)
- MTUS1 (microtubule associated scaffold protein 1)
- NAMPT (nicotinamide phosphoribosyltransferase)
- NEAT1 (nuclear paraspeckle assembly transcript 1)
- NEBL (nebulette)
- NELL2 (neural EGFL like 2)
- NPC1 (NPC intracellular cholesterol transporter 1)
- NR1D2 (nuclear receptor subfamily 1 group D member 2)
- NR1H2 (nuclear receptor subfamily 1 group H member 2)
- NR4A1 (nuclear receptor subfamily 4 group A member 1)
- NR4A2 (nuclear receptor subfamily 4 group A member 2)
- NSDHL (NAD(P) dependent 3-beta-hydroxysteroid dehydrogenase NSDHL)
- P4HTM (prolyl 4-hydroxylase, transmembrane)
- PAIP1 (poly(A) binding protein interacting protein 1)
- PAN2 (poly(A) specific ribonuclease subunit PAN2)
- PBXIP1 (PBX homeobox interacting protein 1)
- PLAAT4 (phospholipase A and acyltransferase 4)
- PLPP2 (phospholipid phosphatase 2)
- PSMB8 (proteasome 20S subunit beta 8)
- PSMB9 (proteasome 20S subunit beta 9)
- PTPN6 (protein tyrosine phosphatase non-receptor type 6)
- SCPEP1 (serine carboxypeptidase 1)
- SELENOP (selenoprotein P)
- SFTPA2 (surfactant protein A2)
- SHC1 (SHC adaptor protein 1)
- SIK1 (salt inducible kinase 1)
- SLC25A16 (solute carrier family 25 member 16)
- SLC34A2 (solute carrier family 34 member 2)
- SPON1 (spondin 1)
- SPP1 (secreted phosphoprotein 1)
- SQLE (squalene epoxidase)
- SQSTM1 (sequestosome 1)
- ST6GAL1 (ST6 beta-galactoside alpha-2,6-sialyltransferase 1)
- TACC2 (transforming acidic coiled-coil containing protein 2)
- TFPI (tissue factor pathway inhibitor)
- TGIF1 (TGFB induced factor homeobox 1)
- TKT (transketolase)
- TPP1 (tripeptidyl peptidase 1)
- TRIM2 (tripartite motif containing 2)
- TRIM22 (tripartite motif containing 22)
- VWA5A (von Willebrand factor A domain containing 5A)
- WDTC1 (WD and tetratricopeptide repeats 1)
- ZDHHC11 (zDHHC palmitoyltransferase 11)
- ZNF331 (zinc finger protein 331)

Down-regulated or lower (134):
TUBB6, MGLL, COL5A1, HILPDA, PRSS23, THBS1, FHL1, EPHB2, GGH, ELN, HIGD1A, FABP5, CRYAB, ZIC1, JCHAIN, TGFBI, AOC1, PRDX4, KRT6B, GPI, KRT14, SLC26A2, HLA-DQA1, CXCL14, NAT1,
ATP2B4, NME1, TNFRSF9, AUTS2, CXCL12, EGLN3, IGFBP3, TSPAN13, PLA2G2A, KRT16, F3, LOX, ING2, CSRP1, ECI2, MMP10, MLLT11, SERPINB2, GLS, RHOB, IGFBP5, AK4, MATN2, SLN, PRSS2,
PROM1, SLC2A1, PALLD, TAGLN2, LOXL1, PGK1, TUBA4A, ACTC1, SERPINE1, SPRR1A, EPHA3, DSC2, PDGFRA, SPRR1B, PLS3, TFF1, VDAC1, ALDH1A3, TPM1, IL32, BIN1, DCN, ARMCX3, PLAGL1, JPT1,
CADM1, PLOD2, ACTB, MYL9, DNAJB6, GSN, SMS, GPX3, CKM, CA12, MARCKS, IDO1, ITGB1BP1, P4HA2, CAVIN1, GTF2A2, PRPS1, PKP2, S100A7, ENO1, MICAL2, SEC23A, MXRA7, GSTM3, KRT6A,
XBP1, TTC39A, SDC2, BNIP3, NES, CRIM1, TNS1, LYPLA1, UAP1, SST, ZC3H15, CAV1, CALM1, KRT10, SEMA3C, PGAM1, NRN1, BZW2, PITX2, PKM, TIMP3, SERPINE2, QKI, TFF3, GBP1,
APOD, SLC35F2, HSPA8, AKT1, COL1A1, ARPC2, COL9A3, STC2, NAV3
